Organism: Homo sapiens
Source: Enrichr library RNAseq Automatic GEO Signatures Human
Set type: genes differentially expressed between conditions of a GEO RNA-seq study

Up-regulated or higher (250):
L3MBTL3, ATAD2, USP26, DYNC2I1, USP1, MOXD1, SLC35D1, RPS20P4, ARID4A, SEC11C, SLAMF6, TRA2B, ABCB1, ZCCHC7, TRIM60P14, CTLA4, RP11-72B4.2, ATP13A3, SLC18A2, SMC3, ABHD10, CAAP1, SLTM, KCNJ16, TBC1D1,
SPRY4, DPT, FBXO5, ALKAL2, PKD1L3, GABPB1, HAUS3, PLAA, CDH10, TMPO, CA12, IZUMO1, SRSF2, ING1, BAG5, SBDSP1, NBPF8, ETV4, IRAK2, VEGFD, NTAQ1, ZNF77, LUC7L2, DDX5, CLSPN,
ST8SIA4, YY1, PAXIP1, AP1AR, CEACAM21, PRP4K, UCHL5, GXYLT1P6, IKZF1, RP5-875O13.7, CMC2, KBTBD2, AMPD3, MRPL32, PAX8, NBPF9, SCTR, CHUK, PDIK1L, EIF5, DUSP6, MIX23P3, AC006116.27, MMD, XPA,
ARHGAP12, H4C8, ABHD17C, B3GALT1, RGPD8, ARAP3, DUSP4, DDX3X, SMARCE1P1, GEMIN6, GUSBP4, UNC50, VAMP4, SRSF10, ST6GALNAC5, TARDBP, SLC14A1, FKBP5, AC016716.1, KCNK5, ZNF724, CACNG8, MBD4, AP000350.10, NHSL2,
CATSPER3, ELOVL6, PCDH15, RBM25, PIP5K1B, SAT1, RP4-701O16.5, ACAT2, ETV5, GABRA5, TOP2B, CMTM7, LL0XNC01-116E7.5, MRPS31P4, GBE1, LHX6, CREBZF, TBC1D10C, SAP30, NUTM2A, FABP7, ZC3H11A, NFYB, TENM1, RP11-244E17.1,
TPR, SPRY2, SOBP, ADGRA3, POLR3G, HNRNPR, ARL13B, SPRY1, PNPLA1, RP3-406A7.3, COL23A1, CRISPLD1, SEPTIN7P2, BZW2, HNRNPH1, TLE6, L1TD1, PAIP1P1, UBE3A, TEX30, ETV1, RIMKLB, BMPR1A, LPAR6, KIF2A,
THAP12, PIGHP1, GMEB1, CRYGS, HNRNPDL, PAX5, MCM9, DUSP12, GMNN, MIOS, HMGB3P14, PSMD7, SRGAP2B, APOBEC3A, GRP, GNAL, RPGR, SH2D1A, RP1-302G2.5, EML6, RP11-488L18.4, DENND6A, SLC38A5, SSX13P, CBX3,
GALNT7, RAD1, RHEX, CCNC, RASSF5, RP11-353N4.5, PPM1B, CBFB, ORC6, ANKRD40, ST6GALNAC3, SPRING1, AC129778.2, TRIL, DBI, VCPKMT, NET1, NSRP1, KLF3, SRGAP2, RNF146, HGD, POU5F1, RSRC2, ZC3H12D,
SLC2A13, PRDM10, RRP15, DBR1, SPRED3, MPP1, NDUFB5P1, OBI1, AMD1, BRIX1, CAMK4, URI1, TMEM237, ABHD1, AQP4, GBX2, SPRED1, PROM1, JARID2, NT5C3A, ARID4B, OPN1SW, DHX36, PANK2, SLC15A5,
LSM8, CYB5B, PDIA5, ENOPH1, BAALC, RNF145, NBPF15, GDI2P2, UGT2B7, PRPF38B, EXOSC9, DSCC1, MTAP, PTPN3, DCUN1D1, KCTD3, IL17RD, NLGN4X, HECTD2, OSBPL3, AKAP8, RBL1, C3orf52, PMAIP1, RP11-75A9.3

Down-regulated or lower (250):
ABCC6P1, ABCC6P2, ABR, ABTB1, AC010900.2, ADAM20, ADAM21, ADAP2, ADD2, ADGRL3, ADIRF, AHNAK2, AJUBA, ANKRD13C-DT, ANKRD31, ANKRD33B, AOC2, AP003419.11, AP006285.1, AP006285.2, ARHGEF4, BMP8A, BRI3, CADPS, CALHM2,
CASTOR1, CD151, CDH3, CDKL2, CES1, CFAP161, CLEC18B, CLEC7A, CNN1, COBL, CPPED1, CRX, CSDC2, CTBP2P8, CTD-2245F17.3, CTD-2270N23.1, CTD-3006G17.2, CTNS, CUBN, CXCR4, CYB561D2, CYP26B1, DBNDD1, DCTN2, DDX3P1,
DNAH3, DNAJB2, DOCK8-AS1, DOK3, DOK7, DUSP10, DUSP18, EEF2, EIF3CL, EIF4HP2, ELAPOR1, EPHB2, EXOC3L4, EYA2, F8A3, FBXO17, FCRLA, FERP1, FGFR2, FHL1, FKBP4, FLJ42102, FLNB, FLNC, FNTB,
FOXO6, FRMD5, GDF5-AS1, GJD4, GPAT2, GPR61, GRM4, GUSBP5, HACD4, HDAC5, HECTD3, HEMGN, HES4, HES5, HHIPL2, HID1, HIGD2A, HMGCLL1, HNRNPCP1, HYKK, IL15, INCA1, INO80B-WBP1, INVS, IQCN,
ITIH4, JAG1, KCNA5, KCNH2, KCNJ12, KCNJ5-AS1, KEL, KLHL41, KNOP1P2, KRT8P4, KRTAP5-11, LDHD, LRSAM1, LYSMD2, MAFK, MAP1A, MAP2K5, MAP4, MAPK8IP1, MARCHF2, MARCKSL1P2, MCF2, MDGA1, MEAK7, MET,
MILR1, MMP19, MMP23B, MPP2, MROH6, MYG1, MYH14, MYOM1, NACAD, NEURL1B, NOTUM, NPIPB6, NPTX1, NR2F2, NRG1, NRG4, NT5C1B, NUAK1, PAFAH2, PALM3, PARD6A, PFN4, PGA4, PGA5, PIK3CD,
PIP4K2C, PLAAT3, PLCD3, PLD3, POPDC3, POTEH, PRDM12, PRDX3P4, PRMT1P1, PRR5, PRSS35, PRSS37, PRSS51, PSTPIP1, PTH2R, PTK2B, PYY2, RAB6B, RASD1, RASGRP4, RGS9BP, RIMBP3, RNASEH1P1, ROGDI, RP11-274B21.3,
RP11-2I17.1, RP11-467H10.1, RP11-481A20.10, RP11-484D2.3, RP11-508N12.3, RP11-514P8.6, RP11-554D14.4, RP11-5N19.3, RP11-829H16.5, RP11-927P21.5, RP13-685P2.7, RP5-1187M17.10, RP5-966M1.6, RPL12P25, RPL5P30, RPS26P47, RPS28, RPS2P55, RTN2, SAMHD1, SCGB2B2, SCN2B, SCRN1, SDS, SEC14L2,
SEC24C, SEZ6L2, SHC2, SHTN1, SIDT2, SLC22A1, SLC67A1-AS, SNX25, SPDYE6, SPEF1, SPON2, STIMATE-MUSTN1, SUGT1P1, SUSD2, SUSD4, TAMM41, TANGO2, TCTA, TENM4, TGM1, THPO, TMCC2, TMCC3, TMEM105, TMEM198B,
TMEM52, TMPRSS3, TNFSF9, TRAPPC5, TRIM61, TSPAN17, TTLL7, TTN, TTYH1, TXNRD2, UCN, URGCP-MRPS24, VAT1, VTCN1, WASHC2EP, WDR25, WLS, YY2, ZER1, ZFHX4, ZFP92, ZFYVE1, ZNF341, ZNF76, ZNF843

Set: Generating Organizer Committing Excitatory GSE144156 1
Study: GSE144156
